Organism: Homo sapiens
Source: CM4AI KOLF21J CRISPRi Gene Perturbation Atlas, Harmonizome

Up-regulated genes (317):
SLC39A5, SMPD1, ANKRD34A, MYRFL, ALDH1A1, TRADD, UST, RANBP3L, PTPN12, THSD8, COL6A5, BCL2A1, GDNF, FAM81B, DICER1, OIT3, CUZD1, ERICH6B, RS1, PXK, SYT3, XDH, OR4M2, ZNF286A, TUBA4B,
ATXN1L, PRPH, CX3CR1, PLIN1, PEAK3, GIPC3, TMEM258, SEMG1, DGAT2L6, OTP, NCOR2, CIB3, TSHR, AMER3, ADGRF1, CNN2, SOAT2, FAM124A, SVOP, ABHD1, RAET1E, TMEM37, PTPN7, VMO1, LRCH3,
TMEM190, C9orf152, MYOM2, FRYL, NBPF15, ENTHD1, MINAR1, EPOP, CXCR4, TEX19, ZNF436, CARD14, SLC38A8, TULP3, THTPA, LCTL, TCAP, TGM6, LDB1, BDKRB1, IL12A, EFEMP2, MST1, S100B, IRF5,
TRIP13, GRAP2, GPR35, CRB1, PARP10, SERPINB4, TMEM184A, DUSP10, CD1D, SLC10A4, C1orf159, NPIPB6, KIF5A, ATG4A, ZNF223, TWIST1, MS4A12, OR1F1, PPP2R5D, VPS13D, WFIKKN1, PGR, NT5C1A, PHOSPHO1, TGM3,
KISS1, NUDT15, INO80E, WNT7B, HHATL, AGTR1, CASD1, IL37, SLC25A19, KIAA0825, SCAF1, PMP2, TAS2R31, TNFRSF19, RAX, YTHDF3, CLDN34, PPDPFL, APOL3, POTEI, KCNA6, CIROP, TRIM29, OSGIN1, ACP7,
OR2J3, CCNA1, CFAP276, PPP2R2B, MROH5, ACKR2, UGT2A1, PDSS1, CCNQ, NOG, LRRC46, PCDHB7, ASIC4, C6orf118, CCDC38, NLRP6, OR2A12, BFSP2, MCHR2, SRRM2, BDKRB2, ABCC11, SIGLEC1, BIRC3, RAB4B,
MRPL9, CSTL1, WDR87, HECTD2, GATA6, SPMIP3, STX2, GMNC, ALG10B, CD28, TLE6, ATXN2, ASB11, DNM1L, SDR42E1, BTBD16, SLC28A3, MGAM, LYZ, AP2S1, ZNF442, TAFA2, HRG, NTSR2, LAX1,
ARG1, APOC4, PRDM12, ABCA13, ZFYVE21, NANOS2, CEBPA, MAJIN, MESP1, C12orf56, ASB15, TCTN1, IFITM5, FCGR2A, FRG2C, CER1, CPN2, PSCA, COX7B2, GIPR, GALNT15, PNMA5, ITK, TAGAP, SIM2,
MPDU1, OLFM4, XKRX, PUS7, DROSHA, KANK3, MAPK11, NWD2, RBM24, USP45, ALPG, WNT3A, SLC39A12, TRIM42, COL18A1, CELF3, FAM90A26, FIS1, ADGRG3, AKT3, C1orf232, BHLHA9, MRPS30, PDCD10, ARHGEF19,
ERAS, ACTC1, CHRNA6, OR2AG1, CBLB, LDHAL6A, OTOP2, BTLA, LTBP2, CPNE6, CSRP3, OCSTAMP, LMOD3, P2RX2, EPHA5, OR3A1, CYBB, ZNF556, CD244, FXYD2, PRB1, ARFGAP3, CR1, ARMCX2, SLC28A2,
F7, GLP1R, GPR52, TUBB1, MS4A6E, ANO8, KRT23, MYL4, CRHR1, IRX3, CD109, GNLY, NSF, PALB2, FBXO36, FAM163A, SIRAL2, AMIGO1, CYP2E1, VPS25, NUDT10, CNTFR, MAMLD1, FGF7, CDCA4,
ADGRG1, WNT8B, TSPAN1, NMRAL1, BIK, LAMP5, AGAP3, NRBP1, ACSF3, ERCC6L2, DLK1, CARD6, KRT17, LIPI, SLC38A1, KLF1, PPFIA4, CAD, IL5RA, PTTG2, XNDC1N, GET4, CCDC198, ALLC, FUT6,
GRXCR1, TRPM1, RETSAT, PSME3, ARL13A, EDC3, CLEC12A, FCER2, MRRF, LOC124900192, TRPM5, A1CF, CYP26C1, MINDY4B, APOD, PBOV1, C16orf78

Silenced gene: HARBI1
